# colforsin

Organism: Homo sapiens
Source: DSigDB
Evidence: expression signature from Connectivity Map microarrays

Down in HL60 cells (1):
UBE2J1

Up in HL60 cells (8):
- ARHGAP12 (Rho GTPase activating protein 12)
- FTH1 (ferritin heavy chain 1)
- PLSCR1 (phospholipid scramblase 1)
- RIN3 (Ras and Rab interactor 3)
- MICAL2 (microtubule associated monooxygenase, calponin and LIM domain containing 2)
- FTH1P5 (ferritin heavy chain 1 pseudogene 5)
- SDC2 (syndecan 2)
- PDE4B (phosphodiesterase 4B)

Down in MCF7 cells (30):
CCNE1, CCNE2, CDKN2C, CEBPA, DGCR8, EIF5, FGFR3, GGA2, HEXIM1, HSPA2, ID1, KANK2, MCM10, MIR1306, MSH6, P2RY2, PAQR4, PASK, PDGFA, POLE2, PPIF, RBM12, SPC25, SRSF6, SRSF7,
TIPIN, TMPO, TNFRSF12A, TXNIP, ZNF200

Up in MCF7 cells (106):
ACACB, ADA, ADGRG6, ADM, ADORA1, AKAP9, AKR1C1, AKR1C2, AKR1C3, AQP3, AVPI1, BAG1, BASP1, BCL2, BCL2L11, BCL6, BDKRB2, BMERB1, BTG1, CASP9, CBLB, CCN1, CCN2, CCNG2, CD55,
CEMIP, CGA, CHMP1B, CITED2, CPE, CTTN, CXCL12, CXCR4, DEPTOR, DNAAF1, DNAJB9, DNAJC12, DUSP1, DUSP4, EPAS1, EPOR, EPPK1, ETS2, FGFR2, FOSL2, GABARAPL1, GABARAPL3, GDF15, GEM, H2BC21,
H3C10, HBP1, HOXA5, HTR1E, ID3, IER3, IGF1R, IGFBP3, IRS2, ISG20, ITPR1, JUP, KLHL24, KRT17, LAMA3, LRIG1, MIR4680, MNT, MPZL2, MTCL1, MYC, NAV2, NDRG1, NEDD9, NPC1,
NR3C1, OASL, PAWR, PCP4, PDCD4, PHLDA1, PISD, PSD3, PTGES, RAP1GAP, RHOBTB3, RPS6KA2, SEMA3B, SERHL2, SGCG, SH3BP5, SIK1, SLC26A2, SLC35F5, SNAI2, STARD13, SVIL, TACC2, TARP, THBS1,
TIMP3, TM4SF1, TRGC2, TUFT1, WIPF1, ZBED1

Down in PC3 cells (7):
- ADRB2 (adrenoceptor beta 2)
- CCN1 (cellular communication network factor 1)
- CCN2 (cellular communication network factor 2)
- ENC1 (ectodermal-neural cortex 1)
- NPY1R (neuropeptide Y receptor Y1)
- PTX3 (pentraxin 3)
- SERPINE1 (serpin family E member 1)

Up in PC3 cells (32):
CEMIP SERPINB3 HBEGF AREG AKAP12 PLA2G4A GRAMD1B CSGALNACT1 ISG20 PTHLH STC1 SMOX MUC5AC DUSP1 IL33R GPRC5A IL11 ARNT2 MAP7 CXCL3 PTGS2 ARL14 PTGES TNFSF15 DMBT1
PITPNC1 CTH BCL2A1 PDE4B AQP3 TGFB2 CD55
